ID3
Homo sapiens, CM4AI KOLF21J CRISPRi Gene Perturbation Atlas, Harmonizome

Up-regulated genes (201):
ACE2, ACKR3, ACSF3, ADAD2, AKR1B15, ALOXE3, ALX3, ANGPTL7, ANXA8, APOC2, AQP6, AQP7, ATG4C, AWAT1, BACH2, BCO1, BLNK, BMP5, BRINP2, BSX, C16orf96, C3orf22, CACNA2D4, CALCOCO1, CBLC,
CCIN, CCNB3, CD2BP2, CD48, CD69, CEP152, CFAP141, CFB, CHADL, CHRD, CIAO2A, CIBAR2, CIRSR, CLEC18A, CLEC20A, CLRN1, CLRN2, COLEC10, COMMD8, CPNE4, CREB3L3, CRX, CRYBB2, CSAG2, CSNK2A3,
CTCF, CTDSP1, CXCL16, CYP2C9, DIP2B, DLX2, DUSP9, EAF2, EFCC1, ENTPD3, EPPIN, ERVV-1, ETFDH, EXT1, FAM9B, FMNL1, FOXA2, FREM2, GATA6, GHRH, GJB4, GMCL2, GOLGA8R, GP1BB, GPR150,
GPR35, GRIN2A, GSDMC, GSK3A, GTF3C1, GTF3C5, H2BW2, HMX3, HNMT, HS3ST6, HSPB7, ICMT, IL21R, IL37, IL40, IRX1, JAML, JRKL, KCNK9, KREMEN1, KY, LAS1L, LCN1, LEP, LHFPL7,
LMO1, LRRC31, LY6G6D, MAGEA9B, MAGIX, MAP3K2, MAPK4, MGA, MLLT6, MMP20, MOS, MPL, MRGPRX3, MRTFA, MS4A4E, MSX1, MTNR1B, MUC17, MYH7, NDOR1, NFE2, NISCH, NOX1, NPFF, NPIPB9,
NPTX1, NR1I3, NRDE2, NUDT18, OR2A1, OR2I1, OXT, P2RX7, P2RY6, PDLIM4, PKDREJ, POPDC2, POU3F1, PPP1R12A, PROK1, PROZ, PRSS22, PSD2, PTGS1, PTP4A1, PTPMT1, RAB33A, RAB6A, RAB6D, RASGRF2,
RBL1, RGS16, RNPEPL1, RP1, RTP1, SELENOI, SGCG, SH3TC1, SHCBP1L, SHISA3, SHISA8, SIPA1L3, SLC11A1, SLC22A16, SLC22A9, SLC25A41, SLC2A2, SLC2A9, SLC30A4, SLC38A11, SLC5A7, SLITRK1, SMYD1, SNRNP200, SPATA22,
SPDYA, SPMIP1, ST6GALNAC1, STMN4, STPG3, TEKT5, TEKTL1, TEX13D, TIGIT, TMEM235, TMEM276-ZFTRAF1, TMPRSS15, TMTC1, TRPC5OS, TSPAN1, TUBAL3, UPK3BL2, USP50, VXN, WNT10B, WNT16, WNT8B, ZBTB34, ZFP92, ZNF878,
ZSCAN10
